Organism: Homo sapiens
Source: Harmonizome dataset NIBR DRUG-seq U2OS MoA Box Gene Expression Profiles
Set type: drug perturbation
Association: gene-drug perturbation associations by differential expression of gene following drug perturbation
Measurement: gene expression by RNA-seq

Increased expression (1):
TMEM258

Set: AD-43-WX13_0.01uM
Dose=0.01uM, (2e,3ar,14as)-9-Bromo-2-Imino-1,2,3,5,6,14a-Hexahydro-4h,8h-Imidazo[4',5':5,6]pyrrolo[1',2':4,5]pyrazino[1,2-A]indol-8-One, Proteasome beta-5 subunit inhibitor targeting PSMB5 (Novartis, 134952431)
Link: https://pubchem.ncbi.nlm.nih.gov/compound/134952431
